Octreotide
Homo sapiens, Enrichr library LINCS L1000 Chem Pert Consensus Sigs

Set type: genes differentially expressed after treatment with a drug or compound
Resource: https://maayanlab.cloud/sigcom-lincs/#/Download

Up-regulated or higher (248):
ABAT, ABCA8, ABCC5, ACAT1, ACKR3, ACTB, ADAM28, ADAMTS1, ADCY2, ADCY7, ADGRG6, ADIRF, ADRA2A, AHNAK2, AHR, AIF1, ALDH1A3, ANKRD28, ANOS1, ANP32B, ANPEP, ANXA10, AOPEP, APLP2, AQP1,
ATP10A, ATP13A3, BAALC, BACH1, BICC1, BMP2, BTBD3, BTG3, C1QTNF3, CA2, CADM1, CALCRL, CASP10, CCN1, CCNB2, CD300A, CD302, CD4, CD93, CDC20, CDCA4, CDKN2C, CELF1, CERS2, CHMP6,
CLCA4, CLTB, CLU, CNPY3, COL11A1, COL14A1, COMP, COTL1, CPNE1, CPOX, CPVL, CST6, CTSS, CXCL12, CYP2J2, DAPK1, DCN, DEFB1, DENND5A, DHRS2, DKK1, DLC1, DNAJA3, DNAJC12, DPYD,
DPYSL3, DSE, DUOX2, DYNLT3, ECM1, ECM2, EIF5, ELK3, ELL2, ENG, ERAP2, ERG, ETFA, EVI2A, F13A1, F5, FABP7, FAM171A1, FAM216A, FBLN5, FCER1A, FEZ1, FGL2, FHL1, FKBP1B,
FRMD4B, FRY, FSD1, FYB1, FZD6, GAL, GALNT14, GATA6, GATM, GBP1, GBP2, GIMAP6, GLS, GNA15, GNAS, GNG10, GNG11, GSTO1, HEY1, HLTF, HMBOX1, HMGCS1, HOXB7, HOXD1, HPGDS,
HSD17B11, HSPA13, HSPB8, ID4, IKZF1, IL18, IL6, IL6R, INHBA, ISOC1, ITGB2, ITGBL1, ITM2A, IVNS1ABP, JAM3, KIAA0753, KRT19, L1CAM, LAMA2, LAPTM4B, LIF, LMCD1, LMO2, LRRC15, LST1,
LTBP2, LXN, LY75, LZTFL1, MAP7, MFAP5, MICAL2, MN1, MOK, MPO, MXRA5, NAP1L3, NFASC, NID1, NLGN4X, NNMT, NPTX2, NT5E, NTM, PAN2, PCOLCE2, PCTP, PDLIM2, PDZD2, PFDN4,
PFKP, PFN1, PLAC8, PLAGL1, PLIN3, PPOX, PPP1R3C, PRDX4, PRKCA, PROM1, PRUNE2, PSCA, PSMB10, PTGIS, PXDN, QSOX1, RBPMS, RCAN2, RECK, RHOBTB3, RNASE2, RNF144A, RPS17, RTN1, S100A8,
S100A9, SAMSN1, SC5D, SCG2, SCNN1B, SDC2, SELL, SERTAD2, SFRP4, SLC20A1, SLC39A14, SLC39A8, SLK, SMPDL3A, SORL1, SPAG16, SPEN, SPINK2, SPOCK1, SPON1, SUPV3L1, TAF1D, TAL1, TCF7L2, TFPI,
TGFBR2, THBS1, THBS2, TIAM1, TIMM8B, TLE4, TMEM123, TMEM204, TPPP3, TRPC1, TSPAN4, TSPAN7, TXNDC9, UBL3, VAMP5, VAMP8, VAT1, VCAM1, VCAN, VSIG4, ZNF395, ZNF586, ZSCAN18

Down-regulated or lower (247):
UCP2, PERP, CD9, ACTA2, TACSTD2, KCTD14, SCGB2A2, WASHC4, TUBB2A, TSPAN8, BTG1, SYT1, NQO2, IFITM1, AUTS2, MMP9, PLAAT3, NUPR1, GPNMB, NCALD, RBBP4, E2F2, PCNA, STAR, SCGB2A1,
PTN, VSNL1, UCHL1, TFF3, RGS3, ENDOD1, SCGB1D2, CADPS2, CCDC69, PGK1, NES, DBI, SEC14L1, GRHPR, CAV2, TNFRSF21, PLEKHM1, SWAP70, PTP4A3, PRKAR2B, JADE2, GRINA, TIMM22, CDV3, CLCN7,
KRT23, CRYAB, IGFBP2, CCDC86, IQCK, USP7, OLFM4, ANAPC13, CPM, CYP26B1, VPREB3, COL1A2, CRABP1, KLHL2, STIMATE, KLK1, LHFPL2, MUC5B, CTSH, SRPK2, TBX3, ADAT1, ANXA2, IFRD1, CYP4F3,
FTH1, SCD, ABHD11, MGP, CPB1, GPX4, RAB38, SERPINA3, MKNK2, DIPK1A, CAV1, LTF, KLK5, MCM2, ZDHHC4, MMD, CAMK2N1, TRIM16, CCL20, FANCE, SAT1, STEAP1, LPCAT1, TIGAR, APBB2,
GDF15, ALDH3A2, CHI3L1, CAMP, TLR4, LGR5, SMARCD3, NTS, ATP6V1E1, PYGM, MYLK, MAGEA3, TPST2, TYMS, EGF, TMC5, PGD, IPO13, MAOA, CDC45, SERINC5, TAGLN, YME1L1, GCLC, VLDLR,
APOD, DNAJB6, RPS4Y1, KRT14, ADH5, CHCHD3, ISG20, CHMP4A, SCAMP4, LITAF, SERPINA5, DNAJA1, TBC1D4, SLC39A6, CAPN6, SULT1C2, SOCS1, AGR2, PTPRO, RAB15, CLCA2, UBAP2, ENC1, HEBP1, IRS1,
NEDD9, IFNGR1, SFTPA2, RUBCNL, GSTZ1, SVIL, GSTA4, HSPA8, ACSF2, RELN, FST, GJA1, LDHB, NFATC4, TIMP4, PSMC2, PAX5, DLD, SORBS2, SLC16A6, STUB1, CD79A, LTB, CD320, MME,
P3H2, LGALS3, CD19, FADS3, EPHB2, ABHD6, NUSAP1, MMP7, PIP, MMP12, ADGRG2, SLC12A2, COL9A3, MLPH, NR2F1, APOBEC3B, MGAM, PAGE4, NREP, SOCS2, EPHB3, FADS2, TP63, GLA, IFI6,
TUBG1, DLK1, CEACAM5, FMOD, FLNA, NUDT9, WIF1, TMEM184B, GSR, TMSB15A, CKS2, CRYM, POU2AF1, FXYD3, PRPF4, C7, TPM2, NDP, ST6GALNAC2, DHCR7, ZNF589, SEMA3C, CD248, PRAME, PACSIN2,
PPP1R16B, S100P, MT1X, RAB29, POSTN, CCL21, CES1, ROGDI, RND3, HSPB6, FHOD3, BSG, APMAP, NPRL2, CLN3, SPATA20, RRS1, RRM2, CASP2, LAMC2, GSTT1, DDX42
